Organism: Mus musculus
Source: Enrichr library Drug Perturbations from GEO
Set type: genes differentially expressed after treatment with a drug or compound
Resource: http://www.ncbi.nlm.nih.gov/geo/

Up-regulated or higher (254):
Tmem97, Gde1, Nmnat1, Adamdec1, Cd209c, Abo, Rpl10a, Ms4a10, Lias, Loxl3, Mcpt2, Cyp2b10, Lyzl1, Akr1b7, Rec8, Ceacam10, Med14, Defa31, Cyp27a1, Lyz2, Zfp422, Kdelr3, Treh, Defa24, Mt2,
H2ac25, Lcmt2, Slfn4, Fmr1nb, Tex56, Trpv2, Usp18, Lgals3bp, Il20, Dusp1, Cyp4v3, Ugt2a3, Defa-rs2, Ppa1, Khdrbs2, Helz2, Chml, Gins1, Cyp2d9, Pspc1, Hpn, Anxa13, Rbp2, Gm7334, Srsf5,
Tg, Exosc2, Ifit3, Aldoart2, Mrto4, Ccl5, Antxr2, Pdcd4, Neat1, Iah1, Bmp4, Cpn2, Pm20d1, Slc25a45, Igh-VJ558, Ms4a7, Retnlb, Nupr1, Elovl6, Gpr37l1, Cacna1b, Sec22b, Ca1, Tmprss2, Mup7,
Itgb3, Dcaf13, Mmp7, Flvcr2, Pepf, Slc47a1, Cyp2c23, Cited2, Cdr2, Lss, Nxph1, Clic1, Fasn, Isg15, Tex12, Gucy2e, Cyp4b1, Agrn, Slc4a3, Gata4, Angptl6, Ifrd1, Slc28a2, Serpinc1, Cspg5,
Aoc1l2, Ly6m, Asns, Muc5b, Tspan4, Mcpt1, Kcnj10, Pmaip1, Lyar, Gzmk, Zfp386, Ddx60, Clps, Lmcd1, Jchain, Slc4a7, Cyp3a13, Acy1, Ifi27l2b, Tm4sf5, Rpl11, Gbp2b, Plet1, Dnpep, Nxf2,
Alb, Rsu1, Sult1a1, Aqp4, Abhd3, Reg1, Ddx39b, Aqp5, Fgd3, Rbm19, Fabp1, Chac1, Ccl9, Tmed6, Arg2, Psapl1, Lct, Jph2, GM19420, Gm9222, Igkv6-23, Klrb1c, Rbp3, Slc27a2, Aox3,
Gsta1, Mogat1, Defa-rs12, Apoc3, Oasl1, Cyp11a1, 2010106E10Rik, Dnase1, Krt12, Lgals6, Aadac, Hmgcs1, Gip, Slc2a2, Gpx3, Apol9b, Defa-rs10, Nr1d2, Serpinb1a, Gzma, 1810055G02Rik, Arhgef3, B4galt5, Slc10a1, Slc37a4,
Cidec, Vwa1, Nxph3, Tmco6, Akr1cl, Itln1, Reg4, Cyp3a11, Cdh16, Lgals2, Myo5b, Slc7a8, Apoc2, Glud1, Npff, Slc5a4a, Ess2, Il4, Hgd, Ttk, Cbr2, Ifi44, Slc6a4, Enpp3, Rdh16,
Nlrx1, Nr1i3, Capn2, Adsl, S100a11, Mrtfb, Nt5e, Slc15a1, Slc5a1, Tmem42, Slc15a2, Nat8f5, Cldn15, Stra8, Slc5a4b, Cirbp, Akp3, Agr2, Igkv8-30, Oas1a, Ptgr1, Ada, Fam151a, LOC433053, Tulp2,
Zswim7, Apoa4, Eps8l3, S100a6, Rdh7, Sco2, Frat2, Sstr4, Cemip, D1Ertd259e, Rasl10a, A630038E17Rik, Defa5, Rsad2, Gpcpd1, Nr1d1, H2-Q2, Pnliprp2, Sec24d, Mmp2, Msh4, 4930470P17Rik, Cd96, Defa4, Saa4,
Cyp2d26, Defa29, Trim30a, Elovl1

Down-regulated or lower (346):
1810065E05Rik, 2700079J08Rik, 2810459M11Rik, 4921524J17Rik, Abca1, Abcc10, Abcc2, Abhd1, Abi3bp, Acaa1b, Acot4, Acox3, Adgra3, Adipoq, Adm, Ahsa2, AIM1, Alox5ap, Alyref2, Amacr, Ampd3, Ank, Apobec3, Appl1, Arap1,
Areg, Arf5, Arhgap24, Armcx1, Arpc5, Arrb1, Asf1b, Atf3, Atf6, Atg5, Atm, Atp6v0e2, Atxn7l1, B4galt4, Bak1, Bex1, Bhlhe40, Bid, Birc2, Bnip3, Btg2, C3, Ca12, Cables1, Cachd1,
Cacnb3, Caskin2, Cbx4, Ccdc198, Ccdc71l, Ccl28, Ccnd1, Ccne2, Ccnj, Ccr6, Ccser2, Cd22, Cd38, Cd74, Cd79a, Cd79b, Cdx1, Cebpd, Ces2a, Cfl2, Chic2, Chka, Chmp3, Chordc1, Cish,
Cldn4, Clk1, Cln5, Clu, Cnn2, Cpne3, Crim1, Crym, Csf2rb2, Csrp1, Cst6, Ctsl, Cubn, Cxcl13, Cxcl9, Cyba, Cpn1, Cyp2c55, Cyp2j6, Cyp4f16, D030029J20Rik, D030056L22Rik, D17892, Dcaf12, Defa15,
Cr2, Dennd2b, Dio1, Dnajb1, Dr1, Dsp, Dynll1, Ebpl, Edn2, Egr1, Ehf, Eif1b, Elf3, Elovl5, Endod1, Eno3, Nbl1, Epb41l4a, Ethe1, Exd2, Ext1, Fa2h, Fabp5, Fam110a, Fbp1,
Fbxo32, Fbxo33, Fcgrt, Fgf15, Fmn1, Fmo5, Fos, Fosl2, Foxa1, Frg1, Frrs1, G6pdx, Gadd45a, Galnt10, Gas6, Gbp2, Gbp6, Gclm, Ghr, Gimap1, Gjb3, Glul, GM3601, Gm4354, Gm7536,
Gna13, Gpbp1l1, Gpr153, Grk5, Gsdmc, Gstk1, Gt(ROSA)26Sor, Gtf2e2, H1f2, H2-Aa, H2-Ab1, H2-DMa, H2-DMb1, H2-Eb1, H2-Q7, H2bc4, Hbegf, Hdac5, Hipk3, Hivep1, Hmgcs2, Hnrnph3, Hnrnpm, Hoxb6, Hoxb9,
Hsd3b6, Hspa1a, Hspa1b, Hsph1, Igtp, Ihh, Iqgap2, Irf2, Irgm1, Irgm2, Itgb2, Itih5, Kctd12, Klf10, Klhl2, Klhl9, Lama3, Ldb1, Lrrc61, Ly86, Lyl1, Lypd8l, Maff, Manba, Marcksl1,
Mbnl1, Mcub, Med10, Med21, Mfge8, Mgat4c, Mmgt2, Ms4a1, Msn, Mta1, Mxd1, Mylip, Naip1, Ndst1, Ngef, Niban1, Nipsnap2, Nos2, Osbpl11, Ostf1, Parg, Pcmtd2, Pdk4, Pds5a, Plekha2,
Plekha3, Plin2, Pml, Rbp7, Pou2af1, Ppara, Ppp1r10, Ppp1r11, Ppp1r14d, Ppp4r2, Prkaca, Prkar2a, Prkce, Prom1, Prpf38b, Prss23, Cap1, Prune1, Ptbp3, Ptpn22, Ptprd, Pyy, Rad21, Rb1, Rcan1,
Rgs2, Rhbdl1, Rida, Rin2, Rmnd5a, Rnf19b, Rnf38, Saa1, Saa2, Sat1, Sbno1, Scd2, Scin, Sdc4, Sh3bgrl2, Sh3bp1, SIGLEC5, Skil, Slc15a4, Slc1a1, Slc22a4, Slc25a14, Slc25a20, Slc25a24, Slc26a2,
Slc35f5, Slc40a1, Slc44a4, Slc46a1, Slc4a2, Slc52a3, Slc60a1, Slc6a14, Slc6a20b, Slc9d1, Slf2, Smad1, Smad7, Smim11, Smtn, Snx12, Sos2, Sp1, Sparcl1, Spib, Spr, St6galnac1, Stk25, Swap70, Tacc2,
Taf13, Tbl1x, Tcea3, Tcim, Tfpi2, Tgoln2, Tgtp1, Thap11, Tifa, Tle3, Tle4, Tm4sf20, Tmc4, Tmem126a, Tmem128, Tmem185b, Tmem87a, Tmt1b, Tmx1, Tnfsf13b, Tra2a, Trim15, Trim2, Trmt1l, Trp53inp1,
Tsc22d1, Tspan6, Tst, Ttc33, Ubd, Ube2d1, Ube2g1, Ush1c, Vps26c, Vps35, Wipi2, Yipf4, Zbed4, Zc3h12a, Zfp277, Zfp326, Zfp36l1, Zfp652, Zfp931, Zfp954, Zmat3

Gene set: quercetin DB04216 mouse GSE4262 sample 3432
Study: GSE4262
